# BRD-K64634304_Retinoic acid_RMUGS_6.0_h_40.0_um

Organism: Homo sapiens
Source: Harmonizome dataset LINCS L1000 CMAP Signatures of Differentially Expressed Genes for Small Molecules
Set type: small molecule perturbation
Association: gene-small molecule associations by differential expression of gene following small molecule perturbation
Measurement: gene expression by L1000 assay

Increased expression (35):
1060P11.3, AKR1B10, BAG3, BEX1, BLVRB, CA2, COL1A1, CXCL8, CYP1B1, FGB, GABRP, HHEX, HMOX1, HSPA1A, IGF2BP3, ISLR, KRT13, KRT19, MAFB, MICB, NSDHL, PBX3, PDZK1IP1, PROM1, PXMP2,
RNF128, S100A8, SLC39A14, SLC6A14, SRGN, STC1, TGM2, TM4SF4, TNFAIP2, XIST

Decreased expression (48):
TNS3, CEACAM1, PDLIM3, RPS4Y1, BCL6, KRT17, ARMCX2, GNAS, APOD, NIPSNAP2, GEM, TOX, AMIGO2, IGL, CD24, PTN, JAG1, XBP1, RGS5, PFN2, SCGB2A2, IGKC, TNNC1, PTGDS, POSTN,
AUTS2, CRK, EPB41L4B, HEY1, TFAP2B, GSN, EIF1AY, CLDN3, CKB, NFIB, SHB, GPRC5B, FABP4, GPM6B, CLIC5, LTF, ITM2A, PEG10, CXCL14, DDX3Y, CADM1, NEDD4L, A2M
